Organism: Homo sapiens
Source: Harmonizome dataset LINCS L1000 CMAP CRISPR Knockout Consensus Signatures
Set type: gene perturbation
Association: gene-gene associations by differential expression of gene A following perturbation of gene B
Measurement: gene expression by L1000 assay

Increased expression (249):
DNAJA3, S100A8, COPS7A, C1QA, CD163, RRS1, F13A1, PLTP, TMEM45A, C1QB, EIF5A, SELENOP, PFN2, VSIG4, FIS1, PAFAH1B1, ENO2, HSPB1, RNASE1, XIC, TNC, SPRR1B, CST3, METRN, MAN2A1,
SLC6A8, IGFBP5, CXCL9, P4HB, TCF4, LYZ, COL4A5, LMO3, S100A9, CROCCP2, CAMK2N1, MS4A4A, AHSG, CPS1, ZNF91, TNS3, A2M, NOP2, NRN1, SH3BGRL, STAB1, PHB2, TGFB1, IGFBP1, CSF1R,
FCER1G, ABHD6, PBX1, SRC, F5, TBL1X, PMP22, CD14, RNF130, ASPN, AKR1B1, GPX3, SREBF1, RAPSN, TXLNA, SOD2, ZHX2, ITIH2, TIMP3, VPS72, SNX5, SEMA3C, DEPP1, LDOC1, GANAB,
SLCO2B1, KPNA6, CTSH, HNRNPA3, DSE, RHOB, TFR2, UAP1, TLE5, GNA11, LOXL2, ALDH4A1, GIMAP5, MLF2, PRKDC, HLA-DQA1, DAPK1, TNFRSF1A, MGRN1, TGFBI, APOH, IDH2, ARG1, ALB, PAM16,
SERPIND1, MBL2, CTSB, IDO1, KRT17, ENAH, CD209, VKORC1, ADAT1, SLC29A1, GPNMB, SOX11, RXRA, APOB, PTMS, ATP6V0E2, FPR1, ACTN4, RDX, HAL, LRIG1, PSRC1, PPP1R3C, MT1X, C1R,
NCAM1, CASP2, ENPP1, PIK3R1, PDLIM7, BCHE, GZMK, F2, C1RL, SULT2A1, CST7, HELLS, ESR1, BPHL, SERPINC1, ATP2B4, RAB38, MKNK1, SERPINF2, MMP2, PMF1, DLX5, SHTN1, NRGN, ABCA1,
PLEKHB1, UBE2G2, TLN1, GOLGA4, ACTB, COL6A2, S100A2, DCT, OBSL1, C4BPA, CLCA2, HHEX, AKR7A2, EPHX1, OS9, EIF2S3, DICER1, RAB13, FCGR2A, REV3L, APOC3, ACO1, CDK2AP1, SNRNP25, CALR,
COL7A1, GNAS, KIF18B, IPO9, CPB2, BNIP3, SERPINF1, SLC19A1, SLCO4A1, FGFR3, AMBP, GABBR1, PLOD2, RMND5B, BMI1, AKAP8, PKD1P1, AXL, SLC16A1, GPX1, GLUD1, CLUH, PMEL, ZNF512B, DYNLT1,
PPP1R1A, PHC1, ASGR2, TFAP2C, KRT6A, HBB, NPIPA1, CARMIL1, DBN1, EREG, ORM1, MAT1A, SOCS1, KCNN4, HNRNPL, THOC2, TPSAB1, LITAF, CRLF1, THAP7, CD9, FUCA1, AURKB, POLR3K, SLC25A11,
FGG, ZNF692, CYBB, LYVE1, SAFB2, LYPD3, SDC3, THOC6, LTBP2, ACSL1, TRIB3, LRBA, NUSAP1, CKAP4, LTBR, PXN, RIN2, SEC24A, RPS17, RRM2, DENND4B, PILRB, MMP9, GMCL1

Decreased expression (249):
CHAC1 IFI27 ASS1 MX1 IFIT1 CALB1 ADO ATF3 RPS4Y1 CXCL8 CLIC5 CYP1B1 NEBL ANXA1 HSPA2 HERPUD1 TSPYL5 ISG15 LXN PTGER4 TSPAN8 ELF3 AOC1 SNAP25 HERC6
NEFM LCN2 EGR2 FABP5 POSTN KRT19 SLC1A1 SFRP4 SLC4A4 CHGB IFI6 TM4SF1 DDX11 NEFH IFI44 CDC42EP3 PTPRN2 PELI1 GPM6B STK10 RARRES1 CXADR ADIRF PSAT1 EIF1AY
ACTA2 CEACAM1 SYBU INHBA CEMIP UCHL1 PLSCR1 CEACAM5 TFPI2 UBE2L6 SPRY2 CCN2 TMEM100 NID2 ANXA2P2 AHR VLDLR STMN2 S100A10 GARS1 LRRN3 DAXX LAMP5 HSPA1A GALC
RGS4 CDH6 GATA6 MALL ADD3 CXCL1 MAL IFI44L ISG20 LGALS3 STK17A PCDH9 PIP5K1B AKAP12 MSLN IGFBP6 H2BC5 TCF21 JMJD1C KLK10 ABCA8 TAC1 TP53I3 KCNJ16 IER5
MVP CST1 CEP15 FAR2 PTEN DDX60 GABRP TCIM PENK ANK2 LGALS4 HS2ST1 PLAT TAP1 FLRT3 JPT1 KLK6 SEMA5A TXN ASRGL1 SGPP1 GPA33 OAS1 MUC16 NEU1
NEDD9 DLD SLC26A3 ZBTB10 NT5E YPEL5 ABCB1 IFIT3 EPCAM SLC12A2 MAP7 XYLT1 HTATIP2 SSBP2 SATB2 SLC7A11 CFAP20 ASNS ITM2C KDM5D ECM1 NR2F1 QPCT LEFTY1 HEPH
PSMB9 BMP4 AZIN1 RIGI HMGCS1 GSTP1 TRIM22 CHODL SGK1 TFRC CLDN3 RRAS2 RET KLK11 EPS8L1 DNAJC12 COBL ESRP1 RGCC PTGER2 FGF1 ACAA2 BAMBI ALCAM CCNA2
MBOAT7 PCP4 CTH HSPA5 PSMB8 OLFM4 NECTIN3 SLPI FBLN5 CDH1 BTG3 BTF3P11 CXCL3 MMP10 CXCL6 ZNF165 ACSF2 CAST NRBF2 WFDC2 CDKN1A TPK1 DPEP1 CDH17 SERPINI1
ATF4 ADGRL2 KLF4 IFI35 SWAP70 PTPRD MATN2 AGTR1 RTP4 BCAS1 SPAG1 ETNK1 PLLP PKP2 IFIT5 PAPSS2 PDGFRA BHLHE41 CEACAM7 TDRD7 MEN1 ATP10B LRRC19 IFIH1 MEX3C
NTRK2 HERC5 CRYAB IL15 MMP7 TNFAIP3 PDZK1 BBOX1 NAV3 VDAC2 STAT1 AOPEP DDIT3 COL14A1 CRABP2 ATP8A1 PCSK5 SCG5 LPAR1 MUC4 LGALS3BP OAT SPATS2L CLDN8

Set: DCTN2
dynactin 2 (p50). This gene encodes a 50-kD subunit of dynactin, a macromolecular complex consisting of 10-11 subunits ranging in size from 22 to 150 kD. Dynactin binds to both microtubules and cytoplasmic dynein. It is involved in a diverse array of cellular functions, including ER-to-Golgi transport, the centripetal movement of lysosomes and endosomes, spindle formation, chromosome movement, nuclear positioning, and axonogenesis. This subunit is present in 4-5 copies per dynactin molecule. It contains three short alpha-helical coiled-coil domains that may mediate association with self or other dynactin subunits. It may interact directly with the largest subunit (p150) of dynactin and may affix p150 in place. Multiple alternatively spliced transcript variants encoding distinct isoforms have been found for this gene. [provided by RefSeq, May 2012] (NCBI Entrez Gene Database, 10540)
Link: https://ncbi.nlm.nih.gov/gene/10540
